Organism: Homo sapiens
Source: Enrichr library LINCS L1000 Chem Pert Consensus Sigs
Set type: genes differentially expressed after treatment with a drug or compound
Resource: https://maayanlab.cloud/sigcom-lincs/#/Download

Up-regulated or higher (248):
ACSL1, ADAMTS3, AEBP1, AGL, AGR2, AGRN, AHDC1, AKR1C1, AKR1C2, AKR1C3, AKR7A2, ALB, ALDH1A3, AP2A2, AP2B1, ASAP2, ASMTL, ASS1, BACH2, BAD, BANK1, BCAS4, BICC1, BLNK, BRD4,
CACNA1D, CAPZB, CCN1, CCN2, CCNE1, CCR7, CD19, CD79A, CD79B, CD81, CDC123, CDC20, CDH1, CDK14, CH25H, CHST15, CLIP2, CLTB, COL11A1, COL15A1, COL16A1, COL18A1, COL2A1, COL9A3, COLEC12,
CORO1A, COTL1, CRISPLD2, CSRP2, CXCL13, CYP1B1, CYP4B1, DCHS1, DCN, DNM1, DRAP1, EDNRA, EFHC1, EFHD1, EGR1, EGR2, EGR3, EIF5B, ENPP2, EPB41L3, EPHA3, ETV1, FAM110B, FAM3C, FAP,
FBLN1, FBN1, FBN2, FKBP10, FKBP9, FUCA1, FXYD5, GAB2, GDI2, GNA11, GOLM1, GPC3, GPM6B, GRK5, HCFC1R1, HLA-DPA1, HLA-DPB1, HMG20B, HMGCS2, HMGN3, HOXC6, ID1, IGF2BP3, IGFBP2, IGFBP4,
IGFBP5, IQCE, ISLR, ITIH5, JUP, KIN, KLF13, KLF6, KLF9, KLHL41, KRT19, KRT23, LAMA2, LAMA5, LAMB1, LAPTM4B, LDLRAD4, LEF1, LHFPL6, LRRC15, LUM, MAFB, MAGEA1, MAGEA12, MAGEA3,
MAGEA4, MAGEA6, MALT1, MAN2B1, MARCKS, MB, MED13L, MFAP4, MFAP5, MICAL1, MICAL3, MID1, MKNK2, MLPH, MME, MMP11, MMP9, MRPL19, MTCL1, MXRA5, MYBPC2, MYL1, NBL1, NEBL, NETO2,
NFATC1, NID1, NID2, NLRP2, NOTCH1, NR2F1, NXN, OLFM1, OLFML2A, OLFML2B, OSR2, P2RX5, PACSIN3, PAX5, PCOLCE, PDGFC, PDZD2, PEG10, PFKFB3, PFKM, PFN2, PHYH, PLCG2, PLVAP, PLXDC1,
PLXNC1, POU2AF1, PTCH1, PTGDS, PTGER3, PTGER4, PTPRN2, QPRT, RAD23B, RARA, RASSF2, RCBTB1, RGS16, ROBO1, RPP38, RRBP1, RUNX1T1, RUVBL1, S100A10, SCGB2A1, SCUBE2, SEC14L1, SEMA3C, SERPINF1, SETBP1,
SEZ6L2, SFRP1, SGPP1, SHOX2, SIRT3, SKP2, SPARCL1, SPON1, SPRY1, SPRY2, SRPX, STAP1, STK10, SVEP1, TAX1BP3, TBC1D16, TBC1D8, TCL1A, TFAP2C, TFF1, TGFBI, TIMM13, TIMM9, TMEM131, TNFRSF21,
TNNC1, TNNT1, TPBG, TPD52, TPSAB1, TPSB2, TSPAN13, TSPAN4, TTN, TWIST1, UXS1, VPREB3, VWF, WIPF1, WSB1, XYLT1, YME1L1, ZBED2, ZCCHC24, ZFP36L1, ZHX2, ZNF423, ZNF586

Down-regulated or lower (245):
RNASE2, CYCS, TFPI, CDH2, RAB32, TCEAL1, RFNG, FOXC1, RAC2, HOPX, PRKCA, RND1, JUND, POLE3, RNF43, M6PR, SLC17A1, CTSS, S100A7, PTX3, FADS1, TCF15, TF, NUP210, PRDX4,
PKP1, STK38L, GLYAT, CASK, STAR, AQP3, UCHL5, RGS4, HSD17B12, GLCE, UQCRQ, MPC1, PCTP, LYZ, SCD, RNASE1, NRIP1, GAP43, CST3, ACTL6A, CTAGE9, KLHL21, BMP6, ALOX5AP, S100A9,
TMX4, PRKAR2B, KAZN, PRUNE2, ALDH5A1, ACTA2, HDAC7, MATK, PNRC1, SORBS2, PDZK1IP1, MAOB, NR1D2, ADGRG6, GLIPR1, POLR1D, FDPS, MAOA, NR2F6, LST1, CFI, TEX2, ALDH6A1, STOM, NQO2,
RNASE3, SRPK1, ELAVL3, AVPI1, DNAJB1, TLK2, RFK, NR1I2, SOD2, ANKRD46, HACL2, TAF7, GLUL, TLR4, LY6D, PLN, NFATC3, TMEM230, COQ8A, OPHN1, MMUT, CITED2, PLAT, TPM2, CD200,
SERPINB1, RAD51AP1, CNIH4, ITGB2, CEACAM5, MPZL2, MMRN1, SRGN, CASP1, HAGH, CLIC4, MTHFS, EPS8, TXN, S100A2, TMEM63A, CSRP1, MARCO, TRIM29, SPINK2, NFAT5, ZBTB20, APPBP2, DPYSL3, SLC75A1,
ATP8B1, S100A8, MRPS33, HBB, TMBIM1, DAPK1, TENT5A, FAXDC2, PCP4, UAP1, GALNT11, NDFIP1, DEPP1, NRGN, DSP, CLCA4, ATP10B, SUPT4H1, GSTO1, PJA2, SGK1, MAP7, PLAC8, GP1BB, DHCR24,
GTPBP8, MAP2K5, UBE2D2, DPP8, GNAQ, MT1E, ZNF205, CCNB2, ENC1, ABCA8, NECAP1, TCIM, PAIP2B, IFI27, SCD5, ETNPPL, DLD, TDRD7, DNAJA3, LYPD3, SLC6A8, ACAT2, PON3, LYPD1, TUFT1,
CYP51A1, RAPGEF5, SLC30A3, ARL4D, ID4, CASP10, SMC1A, SCRG1, CHI3L1, RNF5, SLC6A14, NPEPL1, MT1M, AMIGO2, TCEAL2, HAMP, ADIRF, FNDC4, SERPINB4, ARL6IP1, GRAMD1C, EFNA1, PPP1R3C, PEG3, SFTPB,
TSC22D1, ARMCX1, ZFAND5, ICAM2, ZNF185, ATP2B4, SETD3, BEX1, SPRR1B, SV2A, COMT, KLK11, VSNL1, COX7A2, SHB, CSTA, MGST3, SERPINB3, COBL, AKAP1, ELANE, BCL11A, QSOX1, CES3, ANXA1,
ALDH2, SLC1A1, MXI1, TMEM45A, FBP1, AK5, MMP7, PLCB1, TARP, NEK7, CES1, MPO, KLHDC2, PCDH1, MANSC1, MAST4, CEACAM6, SC5D, TNFSF13, TYROBP

Gene list: Chlorzoxazone
